Organism: Homo sapiens
Source: Enrichr library RNAseq Automatic GEO Signatures Human
Set type: genes differentially expressed between conditions of a GEO RNA-seq study

Up-regulated or higher (250):
RP11-74M13.4, HCAR1, HEATR9, ZBTB8B, SHC4, SLC14A2, GNAL, TCHP, HNRNPA3P15, GALR1, STARD9, SPIRE2, NEGR1, PHB1P19, MPHOSPH8, CYB5R5, RGMA, VDAC2P2, RP5-1000K24.2, SLC29A4, UGT1A1, RPS15AP10, LRRN2, ZNF670-ZNF695, CICP14,
ZNF793, PABPC1P11, PDE11A, RP11-274B21.2, AC017035.2, PKD1L2, MUC21, ATP5MC2P3, FAM135B, MT-ND4, PTCH1, SLC2A3P1, TPD52L1, UNC80, ADCY2, SCUBE3, EFCAB5, SKA1, FUT2, CYP1A2, MTATP6P1, PRDM7, C4BPB, GPX2, SEC61A2,
MYO10, SLC2A11, FLRT2, RPS16P5, PPP1R12B, AF011889.5, EIF5AL1, RP11-551L14.4, GSTO2, NWD1, WHAMMP3, MLYCD, ZCWPW1, ADAMTSL3, HUNK, SCN3B, RP11-686D22.10, TCF23, PTPN14, PATE4, ARK2C, AKR1B15, GOLGA2P11, ATP6AP1L, ERP27,
CFAP251, PLCE1, SLC47A1, RP11-231C14.4, ZNF470, TTLL3, ZNF767P, LLPH, MT-ND4L, MAP3K13, C12orf60, UBAP1L, GAD2, OLA1P3, GRM6, PCDHGB6, GK5, ZNF774, TATDN2P2, RP11-434D12.1, ESR2, MOK, ADGB, GSTM2, RP11-455G16.1,
EP400P1, SRSF12, TINAGL1, EMP2, HHIPL1, TBC1D3L, FAM181B, GOLGA2P5, OGA, KIAA1671, SHANK1, MPP4, KRT18P57, GABRP, RPL32P3, SLC22A5, CATSPER2, CFDP1, RPS11P6, RP11-182I10.1, CARINH, MYH11, TTC34, RP11-473O4.1, PLAT,
CNKSR3, KCNB1, LMNTD1, TSPAN10, NBPF25P, PLPP2, TRIM72, EPS15P1, NPIPB3, CAPS2, SLC35E3, F2RL2, PAMR1, BMAL1, PROX2, DSTNP1, TMEM213, ZNF233, ANXA13, B3GAT1, RP13-93L13.1, CFL1P1, GLB1L3, SSTR2, UVSSA,
KIAA2012, RAD51D, RP11-294O2.1, RP11-586D19.1, KIF6, HYKK, ENPP6, AP3B2, IFT81, NPIPB5, LSAMP, SEC14L6, FUT1, PTPN3, MOGAT3, UQCRHL, PPARA, TMEM78, ZNF713, KCNJ5, L2HGDH, RP11-444E17.6, GTF2IP7, HSP90AB4P, FRMD4A,
RSKR, ZNF571, SCHIP1, SPATA17, ATXN3, QPRT, PLAC9, RP11-428G5.7, RPLP0P2, ALDH7A1, ARL10, ZNF556, AMZ2P2, HNRNPA1P54, ERBB3, CHRM5, NOS1, ACTG1P17, FGF13, CA5A, ADGRG2, CTD-2554C21.2, ANKLE1, CYP2B7P, DHRS2,
ERVW-1, TFPI, LRRC74B, RP11-668G10.2, RP11-453N18.1, CCDC125, FAM47E, HNRNPA1P76, OTUD7B, KIAA1328, NRIP2, VGLL3, AC096921.2, STRC, YWHAQP5, ZFP42, BEAN1, PGCKA1, CCDC30, APOL4, MRPS17P1, NPB, PDZD7, MYORG, AL023806.1,
SMIM31, TAF1, GSDMB, GCNT7, TSKU, ADH4, AGAP4, CAP2P1, KIR3DX1, PDE6A, SLC6A20, PPP5D1P, CYP3A5, FBXO27, CMSS1, RP11-274B21.1, ORC6, RP13-93L13.2, RP11-229P13.2, LINC02898, CACNA1A, TRAJ12, CTNNA2, PRSS23, RP11-420A21.1

Down-regulated or lower (250):
MAF1, CLIC4, DYNLT3, AC012314.5, LYPLAL1, ETFRF1, SEC61A1, SH3BGRL, RAN, LEMD3, EIF1AX, PPP1CB, CDKN1B, RPL18A, CDC27, TMEM219, ATP5F1B, GPX4, KIF20B, RPS16, PTDSS1, CREBL2, SNRPB, H2AC6, CITED2,
PPP1CA, GSTO1, VPS35, TRIM28, FGFR1OP2, OAZ1, SELENOF, F13A1, ESD, RIOX1, AC012314.4, SCAMP1, PPP1R2, FERMT3, SLC3A2, ZNRF2, CSNK1G3, VAT1, MRPL50, RPL18, COMMD3, PRPF19, DNAAF2, ACO2, SHOC2,
RSBN1, RPL13, RBBP8, CCNG1, SEC62, RPS2, SLC1A5, SESN3, AC012314.6, ZCCHC3, SYNGR2, FOXN2, ZDHHC2, HIGD1A, RPL8, ENO1, CHTF8, RP1-34B20.21, TMEM109, MAGOHB, RPS28, TSPO, KLHL9, ZBED5, APH1A,
TBC1D23, RANBP6, CHCHD2, ECHDC1, MAN2A1, ARMC1, LMBRD1, SUMO3, TRAM1, MARCHF1, ARL15, JAGN1, RPS10, ILK, BSG, CCDC126, BAG4, RPS13, BCAP29, TUFM, RPL39, C3orf38, PCMT1, RPS19, VPS29,
CUTA, EMB, RNH1, FBXL3, JMJD8, SHMT2, IER5, NME2, H1-2, TMX1, ALG2, GLO1, TAF1D, MTMR6, TMEM14C, TWF1, COPZ1, AGGF1, GLIPR1, PRDX4, DIPK2A, P4HB, NELFB, PLEKHF2, CTSD,
SLC25A1, PPBP, MGAT2, TMED7, VMA22, RAB27B, RGS18, SSR4, RPLP0, PSMA2, H2AC20, CALM2, ATP5MC2, GANAB, NDUFAF3, GPX1, LPAR6, MOB4, PKN1, DNAJB9, SRP9, OST4, AP5M1, SUMO1, BCAP31,
TUBA1B, COX4I1, SYPL1, ABCE1, RPS15, ELOB, RPS21, PSMB4, TUBB, RRAGA, METTL25, BZW1, ANKRD49, ALDOA, CAPZA2, LRRC40, AIP, SCYL2, RPS18, BARD1, RPS3, SNX3, COPS2, NDUFA5, UQCRFS1,
ARL6IP5, OSTC, SDHD, VAMP7, H1-10, PRDX3, AP2M1, PCMTD1, QARS, C6orf120, PHB2, ARF4, RPS11, PTPA, H4C6, AP2S1, UQCRC1, TCEAL8, H1-3, CNIH1, VBP1, CKAP2, EIF3K, H1-4, AAMP,
PLLP, SLC25A6, HMGB1, AZI2, PRDX1, SPINT2, MRPS35, TPI1, PCGF5, AASDHPPT, VARS1, VPS51, RPL13A, RPL10, RSL24D1, TRUB1, TXNDC9, EAF2, CENPB, NEK7, SNX17, AC012314.3, UBA52, EEF1G, RHEB,
EEF2, GMFB, PKM, PFKL, AP1S2, AC012314.2, TLNRD1, TTC14, MMADHC, IL6ST, CAPN1, TMED9, RPLP1, KLHDC3, EIF5A, RPS5, GOLT1B, UBE2E1, PNRC2, OXR1, AC012314.1, ABT1, TOMM6, ARL6IP1, ALDOC

Gene set: Lncrna Ischemic Stroke Patients GSE122709 1
Study: GSE122709
